# pipemidic acid-6470

Organism: Homo sapiens
Source: Harmonizome dataset CMAP Signatures of Differentially Expressed Genes for Small Molecules
Set type: small molecule perturbation
Association: gene-small molecule associations by differential expression of gene following small molecule perturbation
Measurement: gene expression by microarray

Increased expression (99):
- ABCF2 (ATP binding cassette subfamily F member 2)
- ABHD6 (abhydrolase domain containing 6, acylglycerol lipase)
- ADAM22 (ADAM metallopeptidase domain 22)
- ADCY6 (adenylate cyclase 6)
- ADGRE2 (adhesion G protein-coupled receptor E2)
- ALOX5 (arachidonate 5-lipoxygenase)
- ANXA2P3 (annexin A2 pseudogene 3)
- ATN1 (atrophin 1)
- BEGAIN (brain enriched guanylate kinase associated)
- CD44 (CD44 molecule (IN blood group))
- CEP112 (centrosomal protein 112)
- CLGN (calmegin)
- CLTC (clathrin heavy chain)
- COL14A1 (collagen type XIV alpha 1 chain)
- COL4A2 (collagen type IV alpha 2 chain)
- COMMD4 (COMM domain containing 4)
- COX6A2 (cytochrome c oxidase subunit 6A2)
- CPLANE1 (ciliogenesis and planar polarity effector complex subunit 1)
- CRYM (crystallin mu)
- CSTF2T (cleavage stimulation factor subunit 2 tau variant)
- CYP26B1 (cytochrome P450 family 26 subfamily B member 1)
- CYP2E1 (cytochrome P450 family 2 subfamily E member 1)
- CYP4A22 (cytochrome P450 family 4 subfamily A member 22)
- CYP7B1 (cytochrome P450 family 7 subfamily B member 1)
- DENND5B (DENN domain containing 5B)
- DNAJC4 (DnaJ heat shock protein family (Hsp40) member C4)
- EDNRB (endothelin receptor type B)
- EHMT1 (euchromatic histone lysine methyltransferase 1)
- EIF2AK1 (eukaryotic translation initiation factor 2 alpha kinase 1)
- ELAVL3 (ELAV like RNA binding protein 3)
- ELOA2 (elongin A2)
- EML2 (EMAP like 2)
- EPHB2 (EPH receptor B2)
- EPX (eosinophil peroxidase)
- EPYC (epiphycan)
- FOXG1 (forkhead box G1)
- GAMT (guanidinoacetate N-methyltransferase)
- GFER (growth factor, augmenter of liver regeneration)
- GGA2 (golgi associated, gamma adaptin ear containing, ARF binding protein 2)
- GIMAP5 (GTPase, IMAP family member 5)
- GJA4 (gap junction protein alpha 4)
- GPR21 (G protein-coupled receptor 21)
- H2BC13 (H2B clustered histone 13)
- HAP1 (huntingtin associated protein 1)
- HLA-DQB1 (major histocompatibility complex, class II, DQ beta 1)
- HNF1B (HNF1 homeobox B)
- HTR1D (5-hydroxytryptamine receptor 1D)
- ICOS (inducible T cell costimulator)
- IGHD (immunoglobulin heavy constant delta)
- IL5RA (interleukin 5 receptor subunit alpha)
- IRF4 (interferon regulatory factor 4)
- ITGBL1 (integrin subunit beta like 1)
- ITPR1 (inositol 1,4,5-trisphosphate receptor type 1)
- KRT16 (keratin 16)
- LTBP2 (latent transforming growth factor beta binding protein 2)
- MBD1 (methyl-CpG binding domain protein 1)
- MPP3 (MAGUK p55 scaffold protein 3)
- MSC (musculin)
- MYL4 (myosin light chain 4)
- NF1 (neurofibromin 1)
- NFKBIB (NFKB inhibitor beta)
- OASL (2'-5'-oligoadenylate synthetase like)
- PACRG (parkin coregulated)
- PCDHB3 (protocadherin beta 3)
- PIK3IP1 (phosphoinositide-3-kinase interacting protein 1)
- PIP5K1A (phosphatidylinositol-4-phosphate 5-kinase type 1 alpha)
- PITX1 (paired like homeodomain 1)
- PLEKHF1 (pleckstrin homology and FYVE domain containing 1)
- PPIL2 (peptidylprolyl isomerase like 2)
- PPP4R3A (protein phosphatase 4 regulatory subunit 3A)
- PROX1 (prospero homeobox 1)
- PSG3 (pregnancy specific beta-1-glycoprotein 3)
- PTGER3 (prostaglandin E receptor 3)
- RABEP2 (rabaptin, RAB GTPase binding effector protein 2)
- REC8 (REC8 meiotic cohesin complex component)
- RNF125 (ring finger protein 125)
- RPS4Y1 (ribosomal protein S4 Y-linked 1)
- RPS6KA2 (ribosomal protein S6 kinase A2)
- RRN3P1 (RRN3 pseudogene 1)
- SCAPER (S-phase cyclin A associated protein in the ER)
- SEMA6B (semaphorin 6B)
- SH2D3A (SH2 domain containing 3A)
- SLC24A1 (solute carrier family 24 member 1)
- SLC34A2 (solute carrier family 34 member 2)
- SLC47A1 (solute carrier family 47 member 1)
- SLC67A1-AS (SLC67A1 antisense RNA)
- SRC (SRC proto-oncogene, non-receptor tyrosine kinase)
- SRCAP (Snf2 related CREBBP activator protein)
- TACSTD2 (tumor associated calcium signal transducer 2)
- TIMM50 (translocase of inner mitochondrial membrane 50)
- TRIM21 (tripartite motif containing 21)
- TRIM29 (tripartite motif containing 29)
- TTC38 (tetratricopeptide repeat domain 38)
- TUBA3C (tubulin alpha 3c)
- USB1 (U6 snRNA biogenesis phosphodiesterase 1)
- VPS13D (vacuolar protein sorting 13 homolog D)
- ZNF197 (zinc finger protein 197)
- ZNF551 (zinc finger protein 551)
- ZNF609 (zinc finger protein 609)

Decreased expression (96):
ADTRP, ALOX15, ALS2CL, AMH, AMPH, ANKRD2, APOD, APOLD1, ARHGEF28, ATAD5, C10orf95, CDADC1, CLCA1, CLDN17, CRABP1, CWF19L1, CYP26A1, DNAJC28, DOK5, ERN2, FAABTP, FAAP100, FBXO31, GNG4, GPC3,
GTF3C5, H2AC15, HOXB2, HOXC8, IL12RB1, INPP1, IPO8, KCNN4, KHDRBS2, KRT13, LAX1, LLPH, LOC100131532, LOC729164, LRP5L, LZTS3, MADCAM1, MAP3K8, MOSPD3, MVP, NELL2, NPTX1, NRSN2, NUDT18, NXPH4,
OPRPN, PDE6C, PKD1L1-AS1, PLEKHO2, PMCHL1, PODNL1, PRDM14, PRKACG, PRSS16, RIBC2, RNF208, RPAP1, RPGR, RPL23AP32, SARS2, SGTA, SIGLEC15, SLC17A2, SLC35C1, SPARCL1, SPRY1, SREK1IP1, SRPX, STARD13, STX1A,
SULT1B1, SUSD4, SYBU, TARS2, TCTN1, THBS3, TMCC2, TMEM212, TPCN1, TRAPPC14, TRMU, TTLL1, VCPIP1, VEGFB, VPS9D1, XDH, ZKSCAN3, ZNF16, ZNF253, ZNF324, ZNF37BP
